Gene set: Autoinflammatory disorder monogenic table summary, PMC6123071 (Table1)
Species: Homo sapiens
Database: Enrichr library Table Mining of CRISPR Studies
Study: PMC6123071
Set type: hits from tables of published CRISPR screens

Genes (33):
ACP5 ADA2 ADAM17 ADAR AP1S3 CARD14 IFIH1 IL1RN IL36RN LPIN2 MEFV MVK NLRC4 NLRP1 NLRP12 NLRP3 NLRP7 OTULIN PLCG2 POLA1 PSTPIP1 RBCK1 RNASEH2A RNASEH2B RNASEH2C
RNF31 SAMHD1 SH3BP2 SLC29A3 STING1 TNFAIP3 TREX1 USP18
